Naive Primed Pluripotent States GSE93241 2
Homo sapiens, Enrichr library RNAseq Automatic GEO Signatures Human

Study: GSE93241
Set type: genes differentially expressed between conditions of a GEO RNA-seq study

Up-regulated or higher (250):
AC007325.2, ACTG2, ADGRL2, ADGRV1, AFDN, AHNAK, AKAP13, AMH, AMOTL2, APCDD1, ARSI, ASPNAT, AUTS2, AXIN2, B3GNT7, B4GALT6, BACH2, BCAM, BMP7, BOK, BSPRY, BST2, CA12, CABLES2, CAPN1,
CBX5, CCDC149, CCDC92, CCNYL1, CD48, CDC14B, CELF2, CERK, CERS4, CGN, CHD7, CHST11, CLXN, CNOT12, CNP, CNR1, COL18A1, COL26A1, COL4A1, CRTC3, CSK, CSRNP1, CTDSPL, CTIF, CTNND1,
CTPS2, CUX1, DACT1, DBN1, DCTD, DCX, DENND2B, DHCR24, DHRS3, DIAPH2, DPYSL2, DPYSL3, DUSP10, ECHDC1, EFNA5, EFNB2, EID1, ELAVL2, ELF4, EMC10, EPHX2, ERGIC1, EXD2, FAAH, FAM219B,
FBH1, FGFR1, FLRT2, FOXD3, FOXO1, FXYD3, FZD10, GAD1, GALNS, GALNT11, GALNT17, GLI2, GLI3, GPC4, GPR143, GPRC5A, GRHL3, GYG2, GYPC, HDAC4, HEPH, HLA-DQB1, HPGD, ICOSLG, IGDCC3,
IGF1R, IGF2R, IGSF3, INAVA, ITGA6, ITPRIPL2, JAG1, KCNMA1, KCTD15, KCTD7, KIF26B, KIFC3, KLF12, KLF13, KLHDC10, KLHL15, LDB2, LDLRAD4, LPP, LRRN1, LRRTM3, LSAMP, LSS, LTBP1, MAGEB17,
MAGI1, MAML2, MAP1B, MAP4K4, MAPK4, MAVS, MBNL3, MCRIP1, MEF2A, MFAP3L, MGST3, MMP15, MRPS11, MSL1, MTUS1, MYO10, MYO5B, NACC2, NAV2, NCOA5, NDST1, NEDD9, NFE2, NHSL3, NOTCH2,
NREP, NRG3, NRIP1, NRK, NSD2, NUAK1, OLFML3, PALM2AKAP2, PARP4, PARVA, PCDH11X, PCYT1B, PDE3A, PFKP, PGM1, PHF10, PHLDA1, PIP4K2B, PLAAT5, PMAIP1, PODXL, PPP1R1A, PPP1R3B, PRICKLE1, PSKH1,
PTPRD, PTPRG, PXDC1, QRICH2, RASGRF2, RASGRP1, RGMA, RNF152, RNF24, RNF43, ROBO1, RP11-308D16.2, RPL22L1, RPRM, RTN2, SACK1E, SERTAD4, SH3KBP1, SHB, SHC2, SHROOM2, SIK2, SLC16A2, SLC4A2, SLC52A3,
SLCO1B3, SMAD3, SMAD6, SOCS3, SOX9, SP5, SPECC1, ST6GAL2, STEAP3, STOX1, SVIL, SYNDIG1, SYT1, TBL1X, TBXT, TCF7L1, TCF7L2, TEAD2, TENM4, TGIF2, TIGD5, TLN1, TLNRD1, TMEM64, TMSB4X,
TNMD, TOX3, TPTE2P1, TRAM2, TRIM21, TRIOBP, URGCP, USB1, VASP, VCAN, VGLL3, VGLL4, WDR37, WWC3, ZFTA, ZIC3, ZNF319, ZNF425, ZNF512, ZNF592, ZNF608, ZNF618, ZNF703, ZNF704, ZNF710

Down-regulated or lower (250):
DEFB123 SNX5 CTC-260E6.9 COX7B2 ZNF732 SOHLH2 CTAG2 ZNF454 ALKBH1 GTSF1 NLRP9 FRG1FP M1AP ELF3 RP11-478C6.6 FOXR2 EDA2R SCAMP1 TGFBR3 ARG2 OAS1 TRPV3 VN1R87P SIAH1 LHX8
RNF17 RP11-30H9.1 SLC1A5 ZNF585B RMND1 HSPA2 ICA1L SDR42E1 ZNF626 ZNF485 CBR1 BIN2 FAM151A ZNF208 IMPACT AC097374.2 ALPP AC078899.3 ZNF723 PNPLA4 RPL13AP5 HCLS1 STC2 FCGR2B ZNF726
NOC2L ZNF486 AL590235.1 FSTL5 VIPAS39 CRYGD ZNF667 KCNH5 HTR3A ZNF680 SYCP3 RRAD HYAL6P TRH PDE1C TSPYL5 ZNF506 MLKL AC145212.1 LRRC25 PEG3 ACOT4 ZNF781 GCM1 ZNF717
KLF15 RP11-345P4.11 TCEA1 USP6 ATP8B3 MAGEB2 BNIP3P17 ZNF85 PCK2 ZNF727 BRMS1L ZNF99 TATDN2P1 EHHADH ZNF98 SLC25A33 ZNF879 HDGFL1 PRF1 HDAC8 ZFP3 CTD-2554C21.2 GPR176 AL136097.1 CSNK1A1P1
SYNGR4 EFEMP1 HYAL4 POTEJ AC087499.5 HVCN1 ZNF875 ZNF568 ZFP57 RP11-218E15.1 NLRP4 ULBP1 CTC-260E6.2 CLEC9A DCAF4L2 EGLN3 QNG1 LLNLR-285B5.1 ZNF572 PLEK2 TRIM61 CTD-2542C24.2 RP11-420K14.3 AC006116.27 ZNF716
TIGAR FRG1CP TEK MKRN4P ZNF571 GK SEC14L5 WRAP73 DDIT3 TTC5 PYGL ZNF829 BMS1P8 ZNF433 ZNF90 PER3 VAV1 FOXR1 UPP1 HCAR1 PRSS41 RP11-420K14.6 PRAP1 ZNF560 GCH1
AK5 DUSP9 RTL1 ZNF736 VAMP3 RASA3 ZNF502 SYCE1 KIF17 GABRD RP11-126O22.3 ITGAM ZNF595 AF111168.1 TPTE TTC8 ZIC1 GDPD1 KLF18 PCDHB3 ZNF729 PLXNB3 TSPO MYO1G AC126365.1
GUSBP12 CDO1 AMZ1 ZNF354C ZNF728 PRSS21 ZNF559 RCN3 ZNF257 CFAP251 LUZP4 HSD17B6 TMEM154 DSCR4 DDIT4 DSCR8 ZNF676 MS4A15 ZFP30 CATSPERZ CTD-2285G11.1 ZNF682 RAB39B BARX1 SPIC
HOXD9 ANKRD26P1 ZNF735 FRG1HP HMX1 CREBL2 NMT2 CTH CDK11B CMB9-22P13.1 RPL23P2 TMEM37 SPATA22 RP11-420K14.2 RP11-1217F2.22 RP11-535M15.2 LVRN CTD-2554C21.1 ZNF542P SAV1 CR1L RP11-63K6.5 RP11-347H15.5 SLC16A9 PDCL2
PLCG2 ZNF835 ZNF562 ZNF492 CCL28 MARCHF11 HSD17B7P2 KHDC1L ZNF826P BHMT2 GOLGA7B ZNF610 FKBP11 CRIP1 ZNF876P MMP3 TSKS OOEP GPRASP3 AC010677.5 SLC18B1 CATSPERT ZNF677 STXBP5L NAA11
